# CPC014 PC3 6H-BRD-A60245366-10.0

Organism: Homo sapiens
Source: Enrichr library LINCS L1000 Chem Pert
Set type: genes differentially expressed after treatment with a drug or compound
Resource: https://clue.io/

Up-regulated or higher (74):
- COX7C (cytochrome c oxidase subunit 7C)
- CDC14B (cell division cycle 14B)
- TBC1D1 (TBC1 domain family member 1)
- NR2E3 (nuclear receptor subfamily 2 group E member 3)
- HLA-DRA (major histocompatibility complex, class II, DR alpha)
- HNF4A (hepatocyte nuclear factor 4 alpha)
- AKAP13 (A-kinase anchoring protein 13)
- ATP6V0A1 (ATPase H+ transporting V0 subunit a1)
- CYP51A1 (cytochrome P450 family 51 subfamily A member 1)
- ALG8 (ALG8 alpha-1,3-glucosyltransferase)
- APMAP (adipocyte plasma membrane associated protein)
- COPS8 (COP9 signalosome subunit 8)
- NPAS1 (neuronal PAS domain protein 1)
- ZNF148 (zinc finger protein 148)
- FEN1 (flap structure-specific endonuclease 1)
- EPS8L2 (EPS8 signaling adaptor L2)
- NR0B2 (nuclear receptor subfamily 0 group B member 2)
- CPNE3 (copine 3)
- NSUN6 (NOP2/Sun RNA methyltransferase 6)
- NOC2L (NOC2 like nucleolar associated transcriptional repressor)
- LMF2 (lipase maturation factor 2)
- BBLN (bublin coiled coil protein)
- GPRASP3 (G protein-coupled receptor associated sorting protein family member 3)
- PATJ (PATJ crumbs cell polarity complex component)
- TM4SF1 (transmembrane 4 L six family member 1)
- IER3IP1 (immediate early response 3 interacting protein 1)
- PLCE1 (phospholipase C epsilon 1)
- CYP1A2 (cytochrome P450 family 1 subfamily A member 2)
- RPAP1 (RNA polymerase II associated protein 1)
- WSB1 (WD repeat and SOCS box containing 1)
- DKFZP434A062 (uncharacterized LOC26102)
- ZNF512B (zinc finger protein 512B)
- HTR5A (5-hydroxytryptamine receptor 5A)
- COPS7B (COP9 signalosome subunit 7B)
- NRXN2 (neurexin 2)
- RIPOR1 (RHO family interacting cell polarization regulator 1)
- KRT5 (keratin 5)
- NR0B1 (nuclear receptor subfamily 0 group B member 1)
- HUS1 (HUS1 checkpoint clamp component)
- TEX10 (testis expressed 10)
- PPP1R10 (protein phosphatase 1 regulatory subunit 10)
- CARTPT (CART prepropeptide)
- CPD (carboxypeptidase D)
- XK (X-linked Kx blood group antigen, Kell and VPS13A binding protein)
- IL17RC (interleukin 17 receptor C)
- KCNA3 (potassium voltage-gated channel subfamily A member 3)
- EDA (ectodysplasin A)
- BAX (BCL2 associated X, apoptosis regulator)
- NOX4 (NADPH oxidase 4)
- TGFB2 (transforming growth factor beta 2)
- MAPKBP1 (mitogen-activated protein kinase binding protein 1)
- ENPP1 (ectonucleotide pyrophosphatase/phosphodiesterase 1)
- BABAM2 (BRISC and BRCA1 A complex member 2)
- ENTPD7 (ectonucleoside triphosphate diphosphohydrolase 7)
- ZNF83 (zinc finger protein 83)
- MLN (motilin)
- NUDT7 (nudix hydrolase 7)
- INPP5B (inositol polyphosphate-5-phosphatase B)
- BCL6 (BCL6 transcription repressor)
- KAT8 (lysine acetyltransferase 8)
- IDUA (alpha-L-iduronidase)
- DRD1 (dopamine receptor D1)
- ACVR1B (activin A receptor type 1B)
- CPA2 (carboxypeptidase A2)
- ASF1A (anti-silencing function 1A histone chaperone)
- IGHM (immunoglobulin heavy constant mu)
- KCNMA1 (potassium calcium-activated channel subfamily M alpha 1)
- PSG3 (pregnancy specific beta-1-glycoprotein 3)
- KIR2DS5 (killer cell immunoglobulin like receptor, two Ig domains and short cytoplasmic tail 5)
- KAZALD1 (Kazal type serine peptidase inhibitor domain 1)
- HUNK (hormonally up-regulated Neu-associated kinase)
- AVEN (apoptosis and caspase activation inhibitor)
- TMEM230 (transmembrane protein 230)
- COCH (cochlin)

Down-regulated or lower (154):
ABCA5, ABCA6, ABCC2, ABCF1, ABLIM1, ADAM11, AFM, AGAP1, AHSP, AICDA, AMACR, AMDHD2, ANGPTL2, ANKRD10, ANO1, ANO2, AOC4P, APEH, APOM, APRT, ARHGAP25, ARHGAP35, ARSD, ASIC2, ASMT,
ATXN7L1, AURKA, BCL7A, BHLHE40, BLOC1S1, BMP7, BSPRY, BTK, C10orf88, CA4, CALCA, CAMK1G, CAPNS1, CASP10, CASP3, CASP6, CBR3, CCKBR, CCN2, CCNT2, CCR9, CD7, CD8B, CDC37, CDC42BPA,
CDH1, CEP135, CEP83, CHI3L1, CHIC2, CHRNG, CLASRP, COL9A2, CRB1, CREBZF, CSNK2A1, CTRL, CYLD, CYP3A7, DAG1, DEPDC5, DERA, DICER1, DMAC2L, DNAJA3, DPYSL3, DYRK1A, ECHDC1, EDNRB, EED,
EGFR, ELAC1, ERAP1, FAM149A, FAM149B1, FDFT1, FKBP4, FKBP8, FOXC2, FOXG1, FOXP3, FUT7, FZD1, G3BP1, GABRB2, GALNS, GAPDH, GJB1, GNG11, GOLGA2, GOSR2, HADHA, HDAC6, HEMK1, HESX1,
HNF4G, HROB, HSD17B11, HSPA13, HSPH1, IDS, IGFBP1, IGHM, JMJD6, JPT2, KIF14, KLF9, KLHL21, LIPA, LSM14A, LYRM1, MELK, MYO10, NIPSNAP1, NMT1, NNT, NPC1, NTRK2, PCM1, PHGDH,
PLCB3, PPIL2, PPP1R14B, PSMD2, PSME2, PTK2B, PTPRK, RAC2, RAD51C, RHOV, RPN1, RXYLT1, S100A13, SH3BP5, SLC35A1, SORBS3, SOX11, STAT3, STAT5B, TMCO1, TMEM267, UTP25, WASHC5, ZNF586, ZSCAN5A,
ZSWIM1, ZWINT, ZXDB, ZXDC
